Organism: Homo sapiens
Source: Harmonizome dataset LINCS L1000 CMAP CRISPR Knockout Consensus Signatures
Set type: gene perturbation
Association: gene-gene associations by differential expression of gene A following perturbation of gene B
Measurement: gene expression by L1000 assay

Increased expression (250):
LCN2, RGCC, GLUL, EFEMP1, WFDC2, ANXA3, SAV1, POLR1D, IGFBP2, PRDX2, POLR2I, CTSH, KLK11, TPM4, RSL1D1, MNAT1, TNFSF10, CHN2, S100A2, MMP12, ITGA6, CRISP3, DKK1, HSD11B1, PSAP,
CFB, CMAHP, TPPP3, SNHG32, SNAPC1, IFITM3, LTF, NUSAP1, GSTP1, SCGB2A1, GALNT12, CPVL, HSPA1A, HOXB6, EXPH5, CST1, NUPR1, GNAQ, H1-0, MEIS1, RPL36AL, CDCA4, UFM1, DLG1, PPM1H,
ZNF430, KLK10, ALAD, OXA1L, PALMD, NPC2, SH3BP4, TCTA, HPRT1, EHF, MVP, PPP6C, CITED2, TLK2, ALDH1A3, KRT23, PDP1, AOX1, H1-2, NMRK1, H2BC5, TNFAIP3, CHST2, IL1RN, CCDC6,
PBX3, IFITM2, ALOX5AP, PALLD, CNTN1, PPIC, UTP14A, ESRP1, CHI3L1, GPI, COPS2, TJP2, TRAM1, DMAC2L, H2BC9, PPP1R15A, OAT, PLBD1, COL5A2, LAMP3, SIX1, PDGFC, TMEM260, SERPINB1, ZNF277,
EIF2S3, DOCK9, CCP110, KLF5, TIMM9, ALDH1A1, SPRR3, SLC31A2, LRIG1, TMEM131L, AK1, IMPA2, RHOBTB3, SPRR1B, H2BC12, CD82, SLC44A4, CDS1, TMPRSS4, ZKSCAN1, AUTS2, HACD3, KCNQ1, DCK, SDC2,
COL4A1, RAB25, MEF2A, RASGRP1, AMOTL2, TMEM176B, RCN2, HOXB2, EPB41L4B, YAP1, CRK, HDGFL3, SERPINB2, SLC25A6, AHNAK2, PSTPIP2, RIOK3, EPHX1, RPIA, MPP1, ZNF394, GSTT1, AQP9, RNF167, ARMC8,
SLC6A14, NIP7, CEBPG, CAPG, ELL2, NFYA, COBLL1, RMND1, BCL2L2, RFC2, S100A12, MECOM, TSPAN1, ENC1, KANK1, H2AC25, TMOD3, B3GNT2, SPINT1, SCARB2, TNNC1, PTPN3, CD55, CXCL1, NEAT1,
CCNB1IP1, DAAM1, RC3H2, FOXN3, VWA8, SUPT20H, SPRY2, RPL36, ACYP1, KLK12, MBNL2, NTAQ1, ADM, KCNE4, SS18, SLC48A1, NMD3, SORL1, TGM1, MMP9, CDK18, CHCHD7, SPRR1A, CCL20, AZIN1,
GATM, LSM5, RRAGD, BSPRY, LYPLA1, CGGBP1, SIAH2, TAF10, AMPD3, ACSS3, ATAD2, TACSTD2, PHF11, PCYOX1, FCN1, FAIM, POSTN, LGR5, STK39, GMDS, CCN2, APOBEC3A, SEMA3A, RAB23, PICALM,
GDE1, VANGL1, KHNYN, CEL, FOLR1, RNF6, FOXO1, SAT1, ZNF91, OSBPL3, ACSL1, MOSPD1, CSRP2, BCL6, FXYD3, MOAP1, EXOC5, G0S2, CAPNS1, SMCO4, EIF5, SNAPC3, CRTAP, GNA13, TAF1

Decreased expression (248):
PCNA, RFC5, HPGD, MAGEA3, TXNDC9, KCNJ16, JCHAIN, SRGN, GPM6B, SLC38A1, ADIRF, VCAM1, TRIB3, CCND2, ARNT2, SCGB2A2, CXCL12, SLC75A1, AKR1C3, CASP10, KRT20, SEMA5A, FKBP4, ADGRG6, SDC3,
NELL2, FASN, SEMA6A, HGF, BCHE, FGB, MT1M, ATP1A2, TSPAN13, PIEZO1, EEF1A2, TFPI2, SNAP25, ARMCX6, DNAJA3, SLC26A3, LMO3, AKR1C1, CYTL1, HEY1, SNRPB, TENT5A, FRZB, DNAJC12, ITM2C,
GLA, ZNF512B, CEP15, APOD, HEPH, PRKD3, CAV1, AMIGO2, MBOAT7, CXADR, TM4SF4, PWP1, NPY1R, TFF1, CD200, MFAP3L, EMP3, TMX4, INA, PIP, UGT2B17, KRT8, DCT, NTRK2, ID1,
SGCG, DHRS7, GOLGA8A, HSD17B2, CD69, CPS1, PRAME, UBR7, AKR1B10, FABP1, VPS35, LRP4, CLCA1, PLP1, GPR17, PLCB1, PADI2, NMB, MUC2, DTNA, CAMK2N1, MAGEA12, SCUBE2, GNG11, KBTBD11,
ARMCX3, GINS1, FHL1, CCNB1, ITM2A, GTF2H2B, TNFRSF17, UBR4, CRNKL1, FAM171A1, SH3BGRL, HAL, AKR1C2, EIF5A, PTBP2, IGFBP4, NAP1L2, ADGRL3, KRT7, CDS2, FCGBP, HSPA6, GUCY1A1, JAM2, UGT2B15,
EGR3, MS4A3, CSAD, PDE2A, NXT2, PIP4K2C, STX4, ZG16, APLNR, CRIP2, PRG2, DHRS2, BRINP1, CREM, LUM, PMEL, UCHL1, FAR2, STK10, S100A7, SPEN, EDNRB, TOMM34, IGSF3, SERPINE2,
ABCB1, HS2ST1, TYRP1, MRTFB, SLC7A5, SYNM, BLTP2, KIF1A, GRIK2, TNFRSF1A, UGT2B28, UNG, IDH3B, BMP2, OLFML3, AIM2, BEX1, BAALC, FEZ1, NNMT, RNASET2, EGR2, TNIK, STAB1, TYMS,
GAL, CDH17, DUSP3, MT1F, NR0B1, PLEC, SSPN, NPTX2, CXCL5, PLPPR1, AGRN, THBS4, CDC123, RELN, NKX2-2, VAMP1, FASTKD5, SCD5, COL4A6, HMGCS2, SYT1, PGAM1, PSMD10, ARHGAP17, NFS1,
CKS1B, IL13RA2, CX3CL1, HMMR, PLEKHM1, PHACTR1, JAG1, PIGK, SDF4, ZFP36L2, CNDP2, CAMSAP2, PIK3CD, VPS37B, ANXA13, DCLK1, VPS16, S100B, GOLGA8H, NLRP2, DDX17, PRIM1, IGFBP1, CDC42, INSL4,
FLRT3, PBLD, PCK1, NOL3, OLIG2, NOTCH2NLA, SALL1, KIF21B, GFAP, BRINP3, SETBP1, NID1, SLC3A1, LEPROTL1, USP22, PDE10A, MAVS, PTGER4, PON2, H2AX, GNG12, PRKACB, TMEM45A

Gene list: AMHR2
anti-Mullerian hormone receptor, type II. This gene encodes the receptor for the anti-Mullerian hormone (AMH) which, in addition to testosterone, results in male sex differentiation. AMH and testosterone are produced in the testes by different cells and have different effects. Testosterone promotes the development of male genitalia while the binding of AMH to the encoded receptor prevents the development of the mullerian ducts into uterus and Fallopian tubes. Mutations in this gene are associated with persistent Mullerian duct syndrome type II. Alternatively spliced transcript variants encoding different isoforms have been identified. [provided by RefSeq, Sep 2009] (NCBI Entrez Gene Database, 269)
Link: https://ncbi.nlm.nih.gov/gene/269
